Organism: Homo sapiens
Source: Enrichr library LINCS L1000 Chem Pert
Set type: genes differentially expressed after treatment with a drug or compound
Resource: https://clue.io/

Up-regulated or higher (23):
ABCA1 ACO2 ADCY9 ADH5 ALDH18A1 ANO10 APOA1 C19orf53 CNOT4 COX7C DDB2 DICER1 EFCAB11 EPAS1 EPS8L2 FLJ42627 GRN HTR5A LAMA2 NR0B1 NR0B2 PAX4 PLCE1

Down-regulated or lower (19):
- AMDHD2 (amidohydrolase domain containing 2)
- ALMS1 (ALMS1 centrosome and basal body associated protein)
- KIFBP (kinesin family binding protein)
- NPM1 (nucleophosmin 1)
- TM9SF3 (transmembrane 9 superfamily member 3)
- FASTKD1 (FASTK mitochondrial RNA regulator 1)
- GATA3 (GATA binding protein 3)
- DAXX (death domain associated protein)
- COL19A1 (collagen type XIX alpha 1 chain)
- AQP1 (aquaporin 1 (Colton blood group))
- API5 (apoptosis inhibitor 5)
- ITM2B (integral membrane protein 2B)
- ARHGAP25 (Rho GTPase activating protein 25)
- CRB1 (crumbs cell polarity complex component 1)
- OXCT1 (3-oxoacid CoA-transferase 1)
- ARHGAP28 (Rho GTPase activating protein 28)
- DDR2 (discoidin domain receptor tyrosine kinase 2)
- CHRNG (cholinergic receptor nicotinic gamma subunit)
- CHIC2 (cysteine rich hydrophobic domain 2)

Gene set: CPC007 PC3 6H-ncgc00183371-01-10.0
